# LJP005 A375 24H-WZ-3105-0.37

Organism: Homo sapiens
Source: Enrichr library LINCS L1000 Chem Pert
Set type: genes differentially expressed after treatment with a drug or compound
Resource: https://clue.io/

Up-regulated or higher (112):
CAMP SUSD4 H2BC12L WT1 G0S2 TYROBP CXCL8 GADD45A TUFT1 MT1M IGFBP7 CLIC5 PTGDS SMIM7 TMEM158 MT1X CSRP2 CCN2 MICAL2 LTB CLU GLUL MT1E ACKR3 MAFF
CCNA1 CALD1 ZNF91 HSPA1A CCL4 TMT1A F3 ESR1 DEFA4 PIM1 CCL20 BCAT1 KRT23 BLNK ASS1 MYBL1 TFRC HBEGF RGS2 RGCC CD163 AQP1 PMAIP1 PFKFB3 SELENBP1
MT1F CCN1 DDAH1 NUAK1 H2BC9 ZNF423 FCER1G IRF8 LYN CDKN1A TRD MAFB CD14 RND3 IFITM1 GADD45B SCGB1D2 CPE RAB31 ADM TRDV3 MMP9 RORA CITED2 PRKAR2B
MYC HP GATA3 PLEK ISG15 ATF3 TSC22D3 EGR1 PRF1 TMEM45A FOSB H1-2 C1QB SIK1 FOS H2BC5 ID2 SYNE2 SAMSN1 MX1 IL7R SOX17 H2AC6 DUSP2 CHI3L1
ALDH5A1 TFF3 IFI27 S100A8 CCL5 H2BC12 CYBB GMPR RGS1 AKAP8L SCGB2A2 EFHD1

Down-regulated or lower (44):
- APEX1 (apurinic/apyrimidinic endodeoxyribonuclease 1)
- ASCC3 (activating signal cointegrator 1 complex subunit 3)
- BTBD3 (BTB domain containing 3)
- CCNA2 (cyclin A2)
- COA3 (cytochrome c oxidase assembly factor 3)
- COL9A3 (collagen type IX alpha 3 chain)
- CSGALNACT1 (chondroitin sulfate N-acetylgalactosaminyltransferase 1)
- DAG1 (dystroglycan 1)
- DKK1 (dickkopf Wnt signaling pathway inhibitor 1)
- ERBB3 (erb-b2 receptor tyrosine kinase 3)
- FABP7 (fatty acid binding protein 7)
- GALE (UDP-galactose-4-epimerase)
- H1-0 (H1.0 linker histone)
- HNMT (histamine N-methyltransferase)
- IGFBP6 (insulin like growth factor binding protein 6)
- IMPDH2 (inosine monophosphate dehydrogenase 2)
- ITGA6 (integrin subunit alpha 6)
- JADE2 (jade family PHD finger 2)
- KCNN4 (potassium calcium-activated channel subfamily N member 4)
- KLHL9 (kelch like family member 9)
- LAMA4 (laminin subunit alpha 4)
- MEGF9 (multiple EGF like domains 9)
- MET (MET proto-oncogene, receptor tyrosine kinase)
- MGP (matrix Gla protein)
- MIA (MIA SH3 domain containing)
- MRPL12 (mitochondrial ribosomal protein L12)
- MYBPC1 (myosin binding protein C1)
- NRIP1 (nuclear receptor interacting protein 1)
- PLAT (plasminogen activator, tissue type)
- POLD4 (DNA polymerase delta 4, accessory subunit)
- POP4 (POP4 ribonuclease P/MRP subunit)
- QPCT (glutaminyl-peptide cyclotransferase)
- SFRP1 (secreted frizzled related protein 1)
- SLC37A4 (solute carrier family 37 member 4)
- SRPX (sushi repeat containing protein X-linked)
- STXBP1 (syntaxin binding protein 1)
- SVIL (supervillin)
- TCF7L2 (transcription factor 7 like 2)
- TCN1 (transcobalamin 1)
- TIMM9 (translocase of inner mitochondrial membrane 9)
- TM4SF1 (transmembrane 4 L six family member 1)
- TMX4 (thioredoxin related transmembrane protein 4)
- TNFRSF1A (TNF receptor superfamily member 1A)
- WWTR1 (WW domain containing transcription regulator 1)
